Gene list: Fumagillin
Species: Homo sapiens
Database: Enrichr library LINCS L1000 Chem Pert Consensus Sigs
Set type: genes differentially expressed after treatment with a drug or compound
Resource: https://maayanlab.cloud/sigcom-lincs/#/Download

Up-regulated or higher (249):
ABCA8, ACSL1, ADA, ADAMTS1, ADAMTS5, ADGRL2, ADH1B, AHNAK2, AK2, ANKHD1, ANPEP, ANXA3, AP1S2, APBB2, APOD, AQP1, ARHGAP29, ASPN, ASRGL1, AUTS2, BCHE, BICC1, C1QTNF3, CADM1, CALD1,
CAP2, CAPN3, CARMIL1, CAV1, CBX1, CCDC22, CCN1, CCN2, CDC20, CDCA4, CHN2, CHORDC1, CILP, CLEC2B, CLTB, COL6A1, COL6A2, COPS7A, CRIP2, CRISP3, CRYAB, CSRP2, CXCL14, CYP26B1, DACT1,
DCT, DDR2, DDX21, DEPP1, DIO2, DKK4, DLC1, DMD, DNAJA3, DNM1L, DNTT, DPT, DSG1, DSG3, DSP, DYRK1A, E2F2, EDNRB, EEF1A2, EFHD1, EFNB2, EGR3, EIF1AX, EIF4H, EMP1,
FABP4, FABP7, FERMT2, FHL1, FLG, FLRT2, FLRT3, FOXD1, FRY, GAS7, GJA1, GLDC, GLS, GNG11, GPC3, GPM6B, GPNMB, HLA-DPB1, HNRNPDL, HOXC6, ID3, ID4, IFIT1, IFRD2, IGF2BP3,
IGFBP3, IGLL1, IRF8, IRS1, ITGA6, ITM2A, JCHAIN, JMJD6, JUN, KLF10, KRT14, LAMA4, LEF1, LGALS3, LHFPL6, LRRC17, MAD1L1, MBP, MCL1, MED1, MEF2C, MEOX2, MET, MEX3C, MFAP2,
MFAP5, MFHAS1, MGLL, MGP, MIA, MITF, MLANA, MME, MMP11, MOK, MOXD1, MPDZ, MSX1, MX1, MYLK, NFATC3, NGRN, NOLC1, NPM1, NR3C1, NRN1, OGN, OXA1L, P2RY14, PCDH9,
PDE4DIP, PDGFRL, PDLIM2, PDLIM3, PDZK1, PDZRN3, PFKFB3, PFKL, PFN2, PLEKHM1, PLS3, PNMA8A, POLD2, POSTN, PQBP1, PRAME, PROM1, PRSS3, PTGER2, RAB7A, RCAN1, RDX, RFTN1, RGL1, RGS16,
RGS4, RGS5, RIPK4, RP2, RRAGD, RRP12, S100A2, SASH1, SCGB1D2, SCGB2A1, SCGB2A2, SCML1, SCUBE2, SDC2, SEC14L1, SERPINA5, SERPINB2, SERPINE1, SERPINF1, SFN, SFRP1, SGCE, SIGMAR1, SMAD7, SMC1A,
SMCHD1, SMPX, SNAI2, SNRK, SOBP, SOX17, SPAG9, SPARCL1, SPP1, SPRY1, SRM, SRPX, SSBP2, STARD13, STK10, STUB1, SYNM, TAC1, TAF9B, TCL1A, TENM3, TGFBR2, TGFBR3, THBS1, THBS4,
TKTL1, TLR4, TMEM47, TMPRSS3, TNNC1, TRHDE, TUBB, TWIST1, TYR, TYRP1, U2AF1, UBA1, UGT2B28, VCL, VPREB1, WIF1, YTHDF1, ZEB1, ZEB2, ZFP36L1, ZNF106, ZNF423, ZNF586, ZSCAN18

Down-regulated or lower (245):
MAN2A1, PLAAT4, GALNT12, NFE2L3, ITFG1, TNFRSF21, EIF1AY, TGFA, TCIRG1, PYCARD, ITGAE, FGA, MSLN, TRIM16, AGR2, ABCG2, INPP5F, STAT4, ERI2, SEMA4C, TGM2, MRPL33, KDM5D, ASB13, ADAMDEC1,
DEGS1, BEX3, ICA1, MAMLD1, SSR4, CA12, BASP1, ATP8B4, MFF, PIGR, SLC6A14, GOLM1, ABCC3, NTS, P3H2, RGS10, MAP3K5, GTPBP8, NDUFA3, INSIG1, CTSS, MYB, TESMIN, CPS1, CEACAM7,
WT1, HSD17B11, HNMT, NSDHL, RAB5IF, TMEM135, CXCL13, USP7, GALNT6, ABCC5, FTH1, SLC7A8, SPOCK2, FCER1A, LPCAT4, RARRES1, TRIM14, FZD5, RPS4Y1, CRK, TST, NDRG1, CKS2, MEIS1, GSTT1,
TFF1, ZNF629, MGST2, ALDH2, BLVRB, IGFBP2, C1QB, C1QA, TCTA, SORD, SHTN1, RGS2, GNPTAB, ALDH3A1, EPB41L4B, QSOX1, CHGB, CHI3L1, VAMP8, SPINT2, PARP4, CBR3, MLLT3, TARP, PBX1,
P4HTM, RNASE6, MSMO1, CXCL2, MBOAT7, SEL1L3, CLDN4, SELENBP1, TBL1X, FOXA1, CCNE2, LYN, WASHC4, SLC30A9, SLC44A4, SERPINB3, SEMA3F, CEACAM5, TARBP1, CYFIP1, SLC27A2, DEFB1, DDX3Y, COG2, MBOAT2,
TSPAN1, DENND1B, PGAP2, HLA-DQA1, SCD, ORAI3, SLC37A4, CEACAM6, COG7, TBC1D31, DHRS9, COX16, TOB1, LXN, MAP7, RAB13, LITAF, COX5B, FERMT1, PHACTR2, BAD, GSDME, SLC2A5, CANT1, SULT1A1,
CTSH, IDO1, EYA2, SQLE, SEMA4D, KRT18, STAR, SLC25A46, PRDX3, PDE4A, SMCO4, ORC4, OBSL1, CD8A, CYP1B1, PIGZ, ABHD4, TESC, RTN3, CLDN10, MINPP1, APOC1, MGAT2, STEAP3, IDI1,
TNFSF13, SLC7A11, SOCS1, S100A10, ST6GAL1, S100P, INAVA, TRIM24, GLB1, PRKACB, CXCL1, ITM2C, PCNA, ASS1, CORO1B, SOX11, RTN1, MUC5AC, SLC22A4, CYBA, TNFSF10, ADAM28, HGSNAT, GCLC, SIRT3,
CSTA, AKR7A2, UCP2, TCFL5, HTATIP2, TIMM9, TNFAIP3, LRP8, IDH1, MDK, AQP3, CDS1, SGMS1, BPIFA1, PHF20, PTPRO, ACOT13, KYNU, ATP10B, COA3, MUC5B, NPC2, COCH, LY75, GOLPH3L,
KIF20A, TMEM14A, KRT13, MSMB, PTP4A1, CD40, DHX32, TNFAIP2, PCP4, RRBP1, IKBKE, CD300A, MS4A4A, VEGFA, CRYBG1, FAM171A1, CLDN7, MNDA, CEMIP, CASP8
